Organism: Homo sapiens
Source: Harmonizome dataset CM4AI KOLF21J CRISPRi Gene Perturbation Atlas
Set type: gene perturbation
Association: gene-gene perturbation associations by differential expression of gene A following perturbation of gene B
Measurement: gene expression by RNA-seq

Increased expression (343):
NKX2-5, CELF6, RSPH6A, SPINK1, BTK, NRTN, MUC6, MUC1, UGT1A7, SOX18, TBX15, TNFSF14, AZGP1, IL5RA, CCDC62, TMEM171, LRRC55, SPAM1, SEZ6, COLEC11, PCDHA3, SLC35D3, TMEM229B, ISM2, CPED1,
TCP11L2, LTC4S, ZNF582, CCDC110, INHBC, ZC3H11A, MYBPHL, HTR6, NECAB3, CILP2, ADAMTS9, FAM90A1, OLIG1, LONRF3, TMEM121, NPIPA2, MDH1B, PPP1R2, GRIN2C, RNF133, RSPH1, DPYSL4, HES2, ZNF804B, NR4A3,
ALDH8A1, CAMK1G, FGF7, PROM2, NUDT11, TTPA, LCN10, LILRB3, SIGLEC7, GDNF, EFNA1, GABRA4, WLS, FCRL5, MYCT1, MID2, SPINT3, C19orf38, FAM221B, ADGB, FAM194C, RPL3L, LRRC10B, PRSS27, SPMAP2L,
CAPN6, ALX1, FRG2C, OR9G1, FMO2, APOBEC3G, ANO3, TFF3, SMPX, ADRB3, WDR64, RAB36, MYL10, SPATA22, LAMA4, DYNAP, AANAT, FDXACB1, ZAR1, SPMIP10, LIPT2-AS1, CIMAP1D, LOC122526780, H3-7, PEAK3,
TAFA1, TERB1, CBLIF, NSG2, LOC122539214, ELAPOR1, STING1, H1-1, GOLGA6L7, DDC, DLK1, LRRC72, HLA-DRA, ZIC4, CXCL16, MSX1, TMEM233, NR1I3, IDO2, SP140, FPGT, AKR1D1, TNFRSF19, PPP1R42, IRF8,
CLDN5, CCDC17, TFPI, ZNF575, GDF15, SLC45A2, SHC4, PABPC1L2A, FAM131C, ARHGAP15, ABHD15, CLEC17A, TACR2, ATP2B2, ZFP3, S100B, CCR3, GJD2, C6orf118, TIMM10, BARHL1, ARHGEF38, PCDHB13, CSPG4, CDHR2,
KLF4, KLHL41, EMX2, CAMK2A, SLC32A1, SPINK9, SLC47A2, SLC11A1, SLC6A12, CPA2, BAHCC1, URAD, NUPR1, SHISA8, SEC14L6, PF4, KCNS1, ZMYND12, CPZ, MPZL2, GBA3, SKAP1, BAIAP3, NPPA, MANSC1,
CCDC158, TSNAXIP1, DKKL1, DNAH12, AKR7A3, LCT, RABGGTA, HCRT, NRIP2, TIPE2, LRRK2, SVOPL, CTSW, DND1, TMPPE, CCNI2, ANKDD1B, RIN1, SERPINB3, BHMT, KCNA1, MEIS1, CDC42EP5, LAMB3, C2orf81,
PCSK1, WNT4, PRPH2, VWF, TEX11, LRRC19, BEAN1, SPEF1, VSTM1, NEIL1, RAD9B, ITGB7, EPHA5, PPIF, SMIM18, ZNF750, SCUBE2, FCRLB, B4GALNT2, B4GALNT1, ZNF835, TICAM1, GPRC5D, LANCL3, ANPEP,
EPO, ADIRF, GPER1, OR6B1, PLXDC1, RP1, ZNF646, CACNA2D4, TNFRSF10C, CLPSL2, KCNJ13, MNX1, TMEM213, SYTL4, RNF222, ALDH1A1, ADAM29, CCR10, ICAM5, FUT5, DHRS7, KRTAP13-4, ECM1, SNAI2, SGK2,
TSPAN32, EIF3CL, SPNS3, CHP2, TTC36, LAMP5, FZD1, CD248, AQP11, MFAP1, TMEM198, SLC8B1, DAGLA, SIK1, RHEB, CCDC160, MROH9, HNRNPDL, LACTB2, CLASP1, DERA, ZNF233, RGS10, IL17C, DGAT2,
STK32A, SRGAP1, RFX7, STARD4, UTP18, ATF6, KCNB1, SLC44A5, KRT7, CEP72, LRRC51, NKAP, WDR27, ZNF616, PEA15, MED9, LYAR, PRRG4, MALT1, WDR26, SH2B3, KANSL2, SPTSSB, TRMT2A, SPATS2L,
RND1, SMARCD3, PCDHB3, LCA5L, EFCAB6, PAH, BID, CEP41, BLTP3B, RPS11, TRIM56, CEP164, AIM2, DCP1A, GPR158, FGD5, LGALSL, MAMDC2, SRPX, CARHSP1, TSPAN31, SMDT1, PKDCC, NEK9, ABHD18,
TMEM216, RGS7, CS, FBXW11, MRPL13, STX18, ZNF514, MYLIP, ZFP41, AGRN, PDIA4, BAZ2B, DERL2, RPN2, ZNF101, TRUB2, SEC14L1, DENND4B

Decreased expression (157):
ZNF358, ZNF692, LRRC75B, PAN2, NFIC, PPARGC1A, MXRA7, H3C1, GSTM3, MEDAG, AGBL2, ZNF383, SLFN12, MRPL4, GHDC, LIME1, CIART, LYG1, TSLP, ABCC6, RHOB, RGS22, ENDOD1, LIG4, NBPF8,
WFDC10B, ACP5, SPDYE16, COL5A3, NPIPB15, TMEM81, IL20RB, RBPJL, PNMA6A, NAA80, LACC1, BTLA, MARCHF9, STYXL2, FETUB, TGFB3, HGF, SPI1, NT5E, ART4, SNPH, C7orf25, CCDC178, CLYBL, MIPOL1,
AR, AACS, PAQR8, OSMR, CRY2, PLXNA3, CELSR3, STPG2, ZNF691, NOL4, HTT, LRFN3, KCNJ6, CLDN4, IL17RD, ZSWIM3, ZNF578, CCL28, RNF208, NPW, PIR, ZNF701, UEVLD, MCMBP, NFKB2,
HLA-F, TCTA, CPA6, RHD, ZNF263, AKAP12, NUDCD3, CDH24, EHBP1L1, BCHE, DNAH3, SLC25A12, DEPDC5, FCHO2, PRDM2, PWP2, SSR4, RASSF1, TBC1D16, MRGBP, SESN2, BECN1, VSTM4, SLC10A3, PDE1C,
NFKBIE, HSF2BP, PRDX3, ANKRD6, SH3GL3, BICRAL, HAT1, IGSF6, PEX11A, ALKBH6, VCP, H2BC26, MAP4, GNB1, IFT80, APBA1, MLEC, TATDN2, JRK, SH2B2, NUP37, ZMYM2, PGM3, MAP3K13, NPHP3,
BSG, XAB2, EHD1, THAP3, CRYM, TANGO2, KDM2B, DCP1B, SLC48A1, CDC37, KIF5A, LMCD1, MYO3A, DET1, CES2, EPB41L2, THG1L, GPATCH4, PLD2, HSD17B6, RBP1, ALOX5, ACBD4, ONECUT2, NAIF1,
EFNA3, NPHS1, ZBTB47, CDK15, MASTL, FAM169A, JUND

Gene set: GEM
GTP binding protein overexpressed in skeletal muscle. The protein encoded by this gene belongs to the RAD/GEM family of GTP-binding proteins. It is associated with the inner face of the plasma membrane and could play a role as a regulatory protein in receptor-mediated signal transduction. Alternative splicing occurs at this locus and two transcript variants encoding the same protein have been identified. [provided by RefSeq, Jul 2008] (NCBI Entrez Gene Database, 2669)
